Kdm1A Ewing Engages Er-Stress GSE98786 1
Homo sapiens, Enrichr library RNAseq Automatic GEO Signatures Human

Study: GSE98786
Set type: genes differentially expressed between conditions of a GEO RNA-seq study

Up-regulated or higher (250):
AASS ABHD6 ACAT2 ACSS2 ADGRA2 ADGRG2 AHCYL1 AK4 ALDH1L1 ALDH2 ALDH6A1 ALDH7A1 ALDOC ANXA6 APCDD1 ASPH ASPM AURKA BMF BNIP3 BNIP3L BZW2 CALM3 CASP3 CAV1
CAV2 CCNB1 CCNB2 CCNI CD109 CD99 CDC20 CDC42 CDCA7L CDK19 CDKN3 CENPE CENPH COL16A1 COL1A2 COL6A1 CPE CPNE3 CPVL CRLF1 CSE1L CYRIA DAZAP2 DCDC2 DDB2
DDIT4 DGKK DLGAP5 EFEMP2 EHBP1L1 EPB41 FADS1 FADS2 FAM168A FASN FBLN1 FCGBP FDPS FLNB FMNL2 FN1 FRZB GAS1 GDF6 GLE1 GLO1 GPSM2 GSDMD GTF2E2 GYG2
GYS1 H1-0 H1-2 H1-3 H1-4 H1-5 H2AC11 H2AC12 H2AC13 H2AC14 H2AC16 H2AC17 H2AC20 H2AC8 H2BC10 H2BC12L H2BC13 H2BC15 H2BC17 H2BC18 H2BC4 H2BC5 H2BC6 H2BC7 H2BC8
H2BC9 H3C10 H3C11 H3C13 H3C2 H3C4 H3C7 H3C8 H4C14 H4C2 H4C3 H4C4 H4C5 H4C6 HAUS4 HLA-A HLA-C HMCN1 HMGB1 HMGB2 HMGN1 HNRNPU IDE IDH1 IGFBP5
IGSF10 IKZF2 IMPACT IPO5 ITM2A ITPR3 IVNS1ABP JAKMIP2 KANK2 KDM1A KIF20A KNL1 KNTC1 LDHA LIG1 LMNB1 LMO2 LMO3 LRATD2 LYPLA1 MAGED1 MARCKS MBNL3 MDK MFAP4
MICU1 MPI MSI2 MYH10 MYO1C NCAPD2 NCAPG NCKAP5 NFIA NHLRC2 NID2 NIPSNAP2 NLGN4X NRDC NT5DC2 NUCKS1 OBSL1 OLFML3 P4HA1 PADI2 PALM PAN2 PAX6 PAX9 PCSK9
PDK1 PDLIM5 PEG10 PFKP PGK1 PGM1 PGM3 PHGDH PLK1 PLTP POLR2M POU1F1 PPP1R1A PRC1 PRR11 PSMC3 RALGAPA2 RAVER2 RBM3 RBPJ RNF141 RP1-34B20.21 RPL11 RPS8 RYK
SACK1D SCAMP1 SCD SERTM1 SETD7 SGPL1 SIAE SIM2 SKA2 SKP2 SLAIN1 SLC16A1 SLC25A1 SLC26A2 SLC2A1 SLC7A2 SPAG5 SPHKAP SREBF1 SS18 SSR3 ST13 STARD4 STC1 STMN1
SYNDIG1 TBC1D15 TBL1XR1 TCF4 TGFBI TMEM135 TMEM47 TMEM97 TMPO TMT1A TMX1 TNFAIP6 TOP2A TRMT9B TSPAN8 TTL TUBB TULP3 TXNIP UBE2C USP28 VARS1 VIM ZIC2 ZNF395

Down-regulated or lower (250):
ATP6V0A2, NGRN, ELOVL4, WDR43, TAF13, M6PR, WSB2, ALAS1, AVL9, DHX37, RANBP2, NGFR, DAD1, TASOR2, PATL1, LIN28B, STX3, NCR3LG1, FTL, NPTN, PROS1, ERVK3-1, AAGAB, IDS, CAPRIN2,
MMP1, EMILIN2, ENPEP, NDEL1, BTRC, CASP7, PPP1R18, BUD31, ATP6V1C1, INSYN2B, RBBP5, ARPC5L, FOSL2, GABARAPL1, HSPH1, TBC1D9, CAMSAP2, HBEGF, ZFYVE26, PI4K2A, COTL1, USP32, RBM19, STAT3, EIF2S1,
ZC3H15, SNX30, STRAP, GLS, EAF1, MYL12B, PRNP, NIP7, LRRC59, RHOQ, TSPYL4, ALS2, QPCT, HRH1, MTMR9, PPP1R15A, ATP6V0E1, OAF, INA, ATP6V1E1, MAPK6, SLC38A1, RFK, SLC7A5, PEA15,
FYN, POMP, CSRP1, SYT11, FUT4, CELF1, GALNT7, GALNT9, SMIM10L1, AREL1, EXOC8, CDV3, AKT3, KPNA4, LPCAT1, ZNF697, NUFIP2, TPM1, RAI14, NAV3, USB1, BLOC1S2, NFKB1, MVP, RAB7A,
CLDN12, AKIRIN1, VPS41, COL1A1, ATP6V1B2, CCPG1, MAFG, RND3, CLSTN2, EPHA2, RAB12, CSTB, ATP6V1G1, TUBB2A, VASP, RAB22A, TIMM17A, PHOSPHO1, PFKFB2, PGM2L1, CHPF2, DDX24, HIVEP2, GPNMB, EBNA1BP2,
ATP6V0D1, MRPL32, SERPINE1, ELL2, SERPINE2, CLNS1A, ARMCX3, LRRC8A, FMNL3, EHD4, CRIM1, WARS1, MMP3, SDC4, SRPX2, UTP20, NEDD4, ATP6V1D, MAFF, GTPBP4, SENP5, C6orf120, SLC7A11, SLC2A3, TMEM38B,
CDK17, IPPK, PPFIBP1, CLIC1, SPRYD3, CLCN5, TTC17, TGOLN2, KALRN, DNAJB5, DIS3, DGKD, PCDHB14, ARL8B, LITAF, ABL2, BEX1, NEU1, STK4, YME1L1, SGMS2, PVR, FAM168B, CRY1, ZNF121,
PTPRK, WDR1, GFM1, IL13RA1, TNFRSF12A, IL6ST, IRGQ, SPARC, MYLK, MINK1, APOL2, LINC02693, PRPF4, SMG5, IL7R, DNAJC8, STOM, TMEM138, ATP8B2, ZNF557, SMCR8, ZNF644, DUSP3, SLC35F2, AMOTL2,
RHOJ, NOCT, GBA1, SEC61A1, HARS1, VPS18, RC3H2, SLC7A6, THY1, ANKH, MED28, GNG12, EFHD2, CLN8, SEC23IP, MOAP1, TRIB1, DDX27, ENTPD4, PRPF3, SAMD4A, ABRACL, VGF, SERPINB8, ATP13A3,
LAMP1, DOLK, KIF5C, GFRA2, ADAM17, COL5A3, RGS5, CREBZF, RRP12, PDCD11, STEAP3, SBDS, SDCBP, OCIAD2, YKT6, LSG1, UTS2, AF011889.5, LCP1, KCTD5, HSPA4, ISG20L2, CDKN1A, SFXN3, SUMO3
